Organism: Rattus norvegicus
Source: Enrichr library DrugMatrix
Set type: genes differentially expressed in rat or human cells and tissues after a compound
Resource: https://ntp.niehs.nih.gov/drugmatrix/

Up-regulated or higher (317):
Abhd8, Abtb2, Acaa1b, Acaa2, Acadvl, Auh, Akap4, Alpk3, Amfr, Ankrd13c, Anxa1, Apoa1, Arl6ip5, Arpc1a, As3mt, Asic3, Atp5f1a, Atp6v0b, Atp6v0e2, Atp6v1f, Atp6v1h, Baat, Banf1, Bbs2, Bcap31,
Bcl7c, Bdh2, Bkgd, Bola1, Brk1, Bud31, Bzw1, C18h18orf32, C1galt1c1, C1h11orf58, C5h1orf210, Calml4, Capn15, Ccng1, Cct2, Chchd3, Chd1l, Chordc1, Chpt1, Churc1, Ciao2a, Ciao2b, Cisd1, Clec4f, Cltrn,
Cmbl, Cmc1, Col4a5, Comt, Cops9, Cox7a2l, Cox7b, Cpeb4, Crb3, Cstb, Ctsh, Cxcl12, Cxcl16, Cyp1a1, Dao, Dapk1, Dcxr, Ddc, Decr1, Defb1, Dhdds, Dnaja2, Dnajc15, Dnajc8, Dph3,
Dus1l, Dusp11, Dusp2, Echdc2, Eci3, Eef1b2, Eif2s2, Eif3h, Emc2, Emc3, Emcn, Ephx1, Faap24, Farsb, Fmc1, Fn3k, Foxn3, Ftcd, Fuca1, G0s2, G6pc1, Gadd45gip1, Gal, Galnt11, Gamt,
Gatad2b, Gchfr, Gdi2, Gemin6, Ghdc, Gk, Gldc, Glrx3, Glul, Glyatl2, Gnmt, Gnpnat1, Gpha2, Gpx3, Gpx8, Grhpr, Grpel1, Gsta2, Gsta3, Hacl1, Hadhb, Hao2, Hexa, Higd2a, Hmgb1,
Hmox1, Hoga1, Hopx, Hpgd, Hrk, Hsd17b10, Hspa8, Hspe1, Ibsp, Irak2, Katnbl1, Kcna2, Khk, Kmo, Krt7, Lactb2, Lage3, Lamb1, Lamtor2, LOC690109, Lrpap1, Ltap1, Luc7l2, Lypla1, Lyplal1,
Lyz2, Mag, Map2k5, Mat2b, Mcee, Mcrip2, Mdh2, Med21, Memo1, Mgat3, Mgmt, Mgp, Mif, Mpc1, Mrpl14, Mrpl18, Mrpl32, Mrpl41, Mrpl53, Mrpl9, Mrps23, Mrps33, Mrps5, Mrps7, Msrb1,
Mtrf1l, Muc17, Nat8f3, Naxd, Ncbp1, Ndufa5, Ndufb11, Ndufs2, Ndufv2, Nfe2l2, Nit2, Nme2, Nme4, Npc2, Nptxr, Nt5e, Ostf1, Pabir1, Pah, Park7, Pbld1, Pcca, Pck1, Pdcd2, Pdcd6ip,
Pebp1, Pef1, Perp, Pfdn1, Pfdn5, Pip5k1c, Pkd2, Pkib, Pklr, Pld2, Plpbp, Pold4, Ppp1ca, Prdx1, Prodh2, Prpsap2, Psma2, Psma6, Psmb4, Psmb7, Ptcd3, Ptpn7, Pxmp2, Rab5if, Rai14,
Ran, Rbis, Rbm3, Rbp1, Rfk, Rhoc, Rida, Rims2, Rpl13a, Rpl32, Rpl35a, Rpl6, Rps10, Rps11, Rps17, Rps19, Rps20, Rps3a, Rps5, Rps6, Rps8, Rrp7a, S100b, Sar1b, Sars1,
Sat2, Scp2, Sdhd, Selenof, Selenoh, Selenop, Selenow, Serpini2, Sert1, Sertad1, Sh2b1, Shmt2, Skic8, Slc15a1, Slc22a1, Slk, Slpi, Smad5, Smim26, Smim7, Snx2, Spcs3, Spon2, Spp2, Srrm2,
Suclg1, Tacr1, Tarbp2, Tbca, Tceal8, Tgoln2, Timm10, Timm21, Tm9sf2, Tmed7, Tmem147, Tmem14c, Tmem205, Tmem208, Tmem223, Tmem252, Tmem256, Tnf, Trap1, Trnt1, Tsc22d3, Txn1, Uba3, Ube2v2, Ubl3,
Ugp2, UGT1A6, Umod, Upb1, Uqcc2, Uqcrc2, Uqcrh, Usp2, Vdr, Vmp1, Vps29, Vps51, Washc3, Wtap, Yrdc, Zfp354a, Zfp746

Down-regulated or lower (283):
Abhd14b, Abhd17c, Acadl, Acads, Acox1, Acta2, Acy1, Acyp1, Adss2, Agpat1, Agrn, Agxt2, Ak3, Akr7a3, Aldh6a1, Anapc5, Anp32a, Anp32e, Anpep, Anxa5, Ap2m1, Apcs, Arhgef12, Arl2bp, Aspg,
Atp5f1d, Atp5mc1, Atp5mc2, Atp5mc3, Atp5po, Atp6ap2, Atp6v1c1, Atrnl1, Bckdhb, Bckdk, Bex3, Bri3, Bsg, Btbd2, C13h1orf115, C1qbp, Ca2, Ca3, Calb1, Camk2n1, Canx, Casr, Cbs, Cbx6, Ccdc47,
Cd63, Cd74, Cdc42, Cdipt, Ces1c, Cfl1, Cideb, Cisd3, Cndp1, Cnpy3, Coa5, Commd8, Copb2, Copz1, Cox5a, Cpq, Crtap, Cryab, Cryz, Csde1, Ctbp1, Ctdsp1, Cuta, Cx3cl1, Cxxc5,
Cycs, Cyp4a8, Ddx6, Degs1, Depp1, Dgkg, Diaph1, Dnpep, Dpp4, Dpp7, Dpys, Dusp3, Dynll1, Eef2, Eif4g2, Emc10, Entpd4, Epcam, Ephx2, Eps8, Erp29, Ethe1, Exosc4, Fads1, Fahd1,
Fahd2a, Fam98a, Fasn, Fbln5, Fbp1, Fbxw11, Fbxw5, Fcgrt, Fmo1, Fth1, Fxyd2, Gars1, Gatm, Gc, Gclc, Ggh, Glmp, Glod5, Gphra, Grn, Gstt3, H1f0, Hadh, Hk1, Hmga2,
Hmgn1, Hsd11b2, Hspa5, Idh3g, Igfbp5, Irf2bpl, Jagn1, Kctd6, Kdelr1, Klf9, Kmt5a, Lamp1, Lamtor1, Laptm4b, Ldha, LOC100125365, LOC103690178, Lrp2, Ltbp4, Lypla2, Macrod1, Manba, Mbd3, Med25, Mgst1,
Mpnd, Mpp1, Mpst, Mrfap1, Mrps12, Msmo1, Myadm, Myh9, Ndufaf8, Ndufb10, Nedd4, Nherf1, Nit1, Nlgn2, Nrep, Odc1, Osgin1, Palm2akap2, Pccb, Pcolce, Pdia3, Pdzk1ip1, Pecr, Pgam1, Pgap6,
Pgk1, Pgrmc1, Pkig, Plau, Plbd2, Plcg1, Plpp2, Plpp3, Popdc2, Ppp1cc, Ppp2r1b, Ppp3ca, Prdx2, Prelid1, Prph, Psme4, Psmg1, Psph, PTHR1, Ptpn11, Pttg1ip, Pyroxd2, Rab29, Rack1, Rap1gap,
Rbm8a, Rbpms2, RGD1561181, RGD1564906, Rhcg, Rnf10, Rnpep, Rpl10, Rpl10a, Rpl12, Rpl23, Rpl39, Rps15, Rraga, RT1-Da, Rtl8a, Rufy1, Sae1, Sdhb, Sf3b2, Sft2d2, Sgta, Skap2, Slc17a5, Slc19a1,
Slc22a12, Slc22a2, Slc25a3, Slc25a30, Slc29a3, Slc37a4, Slc3a1, Slc4a4, Slc7a7, Smpd1, Sostdc1, Sparc, Spp1, Sptbn1, Sptlc1, Srsf5, Stard7, Stat3, Dst, Sumo3, Sypl1, Taldo1, Tceal9, Tcp1, Tff3,
Tgm2, Thada, Tle5, Tln1, Tmed9, Tmem176a, Tmem183a, Tmem50a, Tmem51, Tollip, Tpt1, Trim28, Tsc22d1, Tsen34, Tspan3, Tst, Tuba1b, Tubb4b, Tubb5, Uap1l1, Ube2z, Uhrf2, Uso1, Vdac2, Vdac3,
Vim, Wbp2, Wdfy1, Wdr83os, Wsb2, Xpo7, Zfp36l1, Zfp469

Set: Sodium Arsenite-30 mg/kg in Saline-Rat-Kidney-1d
